# LY-2584702 (tosylate salt)_HEC-1-A

Organism: Homo sapiens
Source: Harmonizome dataset Tahoe Therapeutics Tahoe 100M Perturbation Atlas
Set type: drug perturbation
Association: gene-drug perturbation associations by differential expression of gene following drug perturbation
Measurement: gene expression by RNA-seq

LY-2584702 (tosylate salt) perturbation in HEC-1-A cell line (Tahoe Therapeutics)

Increased expression (100):
- MYH9 (myosin heavy chain 9)
- GAPDH (glyceraldehyde-3-phosphate dehydrogenase)
- HSP90AA1 (heat shock protein 90 alpha family class A member 1)
- PABPC1 (poly(A) binding protein cytoplasmic 1)
- SMAD3 (SMAD family member 3)
- WWC1 (WW and C2 domain containing 1)
- HNRNPA1 (heterogeneous nuclear ribonucleoprotein A1)
- B2M (beta-2-microglobulin)
- PPP1R15A (protein phosphatase 1 regulatory subunit 15A)
- EEF1A1 (eukaryotic translation elongation factor 1 alpha 1)
- HIVEP2 (HIVEP zinc finger 2)
- NRIP1 (nuclear receptor interacting protein 1)
- SNX9 (sorting nexin 9)
- ZNF292 (zinc finger protein 292)
- EEF2 (eukaryotic translation elongation factor 2)
- SRRM2 (serine/arginine repetitive matrix 2)
- NEDD4L (NEDD4 like E3 ubiquitin protein ligase)
- PCBP2 (poly(rC) binding protein 2)
- UBC (ubiquitin C)
- FTL (ferritin light chain)
- CTNNB1 (catenin beta 1)
- FHIP1A (FHF complex subunit HOOK interacting protein 1A)
- SPTAN1 (spectrin alpha, non-erythrocytic 1)
- IGF2BP2 (insulin like growth factor 2 mRNA binding protein 2)
- APLP2 (amyloid beta precursor like protein 2)
- NCEH1 (neutral cholesterol ester hydrolase 1)
- WAC (WW domain containing adaptor with coiled-coil)
- KDM6A (lysine demethylase 6A)
- HELZ (helicase with zinc finger)
- FLNA (filamin A)
- EIF4G2 (eukaryotic translation initiation factor 4 gamma 2)
- TBL1XR1 (TBL1X/Y related 1)
- LOC102724023 (glutamine amidotransferase class 1 domain containing 3B)
- RPL3 (ribosomal protein L3)
- TNIP1 (TNFAIP3 interacting protein 1)
- USP9X (ubiquitin specific peptidase 9 X-linked)
- GOLGA4 (golgin A4)
- MPRIP (myosin phosphatase Rho interacting protein)
- UGCG (UDP-glucose ceramide glucosyltransferase)
- RPS12 (ribosomal protein S12)
- ABTB2 (ankyrin repeat and BTB domain containing 2)
- ADAM9 (ADAM metallopeptidase domain 9)
- ANKRD33B (ankyrin repeat domain 33B)
- AFDN (afadin, adherens junction formation factor)
- CCNL1 (cyclin L1)
- SPAG9 (sperm associated antigen 9)
- SLTM (SAFB like transcription modulator)
- ITPR3 (inositol 1,4,5-trisphosphate receptor type 3)
- RPL7 (ribosomal protein L7)
- RPL21 (ribosomal protein L21)
- NAP1L1 (nucleosome assembly protein 1 like 1)
- PKM (pyruvate kinase M1/2)
- SLMAP (sarcolemma associated protein)
- PUM1 (pumilio RNA binding family member 1)
- APP (amyloid beta precursor protein)
- NFKB1 (nuclear factor kappa B subunit 1)
- BHLHE40 (basic helix-loop-helix family member e40)
- AP3S1 (adaptor related protein complex 3 subunit sigma 1)
- FXR1 (FMR1 autosomal homolog 1)
- VMP1 (vacuole membrane protein 1)
- TUSC3 (tumor suppressor candidate 3)
- ANKRD36 (ankyrin repeat domain 36)
- ELF3 (E74 like ETS transcription factor 3)
- SGMS2 (sphingomyelin synthase 2)
- PRRC2C (proline rich coiled-coil 2C)
- PCLO (piccolo presynaptic cytomatrix protein)
- NFKBIA (NFKB inhibitor alpha)
- DYRK1A (dual specificity tyrosine phosphorylation regulated kinase 1A)
- RPL11 (ribosomal protein L11)
- RND3 (Rho family GTPase 3)
- ZNF638 (zinc finger protein 638)
- ECT2 (epithelial cell transforming 2)
- BRD2 (bromodomain containing 2)
- RPL23 (ribosomal protein L23)
- ARIH1 (ariadne RBR E3 ubiquitin protein ligase 1)
- EIF4A2 (eukaryotic translation initiation factor 4A2)
- MED13 (mediator complex subunit 13)
- ACTR3 (actin related protein 3)
- SET (SET nuclear proto-oncogene)
- PHC3 (polyhomeotic homolog 3)
- RPL7A (ribosomal protein L7a)
- FOSB (FosB proto-oncogene, AP-1 transcription factor subunit)
- TJP1 (tight junction protein 1)
- DIAPH1 (diaphanous related formin 1)
- DHRS2 (dehydrogenase/reductase 2)
- SCARB2 (scavenger receptor class B member 2)
- RPS5 (ribosomal protein S5)
- ANXA11 (annexin A11)
- DDIT4 (DNA damage inducible transcript 4)
- RPL17-C18orf32 (RPL17-C18orf32 readthrough)
- SIK3 (SIK family kinase 3)
- RNF145 (ring finger protein 145)
- ITGB8 (integrin subunit beta 8)
- RPS2 (ribosomal protein S2)
- MACC1 (MET transcriptional regulator MACC1)
- DNAJC5 (DnaJ heat shock protein family (Hsp40) member C5)
- EEF1G (eukaryotic translation elongation factor 1 gamma)
- FOSL1 (FOS like 1, AP-1 transcription factor subunit)
- SHB (SH2 domain containing adaptor protein B)
- MAP3K2 (mitogen-activated protein kinase kinase kinase 2)

Decreased expression (100):
HSPA5, HSP90B1, TMSB10, PTMA, AHNAK, DCBLD2, TPM4, ASPH, CCND1, DLC1, CANX, BICD1, NDRG1, LIMCH1, MAP4, HMGA2, TPT1, ENO1, LRRFIP1, PHLDB2, LAMB3, VCAN, VCL, RHEX, RPL35A,
EGFR, SH3KBP1, CLDN1, CD44, IARS1, PCED1B, GFPT1, AGAP1, PSD3, ATG7, MT2A, DSCAML1, TUBB, HMGA1, AKAP12, HMGB1, ANXA2, RPL34, SRGAP1, GARS1, HDLBP, ZBTB20, LAMA4, TAS2R14, PDIA4,
MTHFD1L, YWHAZ, KRT19, RAD51B, PDIA5, RPS24, GNAS, THSD4, MAML2, TM4SF1, SHANK2, BRIP1, LMAN1, SLC38A1, ANKRD11, PDIA3, EXOC4, ARPC2, EHBP1, UBE2E2, WDR45B, FRAS1, YWHAB, ZMYND8, CALR,
TMSB4X, DOCK4, VDAC1, SLC7A11, SH3TC2, LPP, SEPTIN10, RPL38, DENND1A, S100A9, MKI67, PDIA6, MYL12A, HKDC1, KRT18, ITGA6, SERPINB1, S100A6, ITGA3, STC2, LARP1, GNB1, DEK, IER3, RPS6
